Organism: Homo sapiens
Source: CM4AI KOLF21J CRISPRi Gene Perturbation Atlas, Harmonizome

Up-regulated genes (247):
ADTRP, DCAF12L2, TMEM102, EXOC3L1, LHX3, ARHGAP23, AIPL1, CHRNG, FETUB, MBNL1, RSPH10B2, OR6B1, IL40, SFRP5, OR6C4, TP53INP2, B4GALNT1, LMOD2, DDI1, PRR29, S100G, QNG1, CFAP206, BATF2, CHRNA6,
DRC11L, E2F7, SEPTIN8, THBD, UCN, MYOM3, PTH, CORO6, RIN3, KCNIP3, PHF24, SPMIP11, POLI, CABP1, C17orf113, SCUBE3, FBXL22, RPRD1B, NT5DC4, KCNA2, RFPL3, MYZAP, TMIE, SPINT4, PPIE,
SDR42E2, ABCC12, GJB1, LRG1, CRYBB3, NADK2, LRRC46, ZNF461, SMIM38, USP47, LBX2, ARF6, FNDC1, TIMD4, CD244, TCOF1, CDCP2, WFDC8, ADAMTS18, NUPR1, PCDHA2, LANCL3, CFAP418, TCN1, BST1,
FXYD3, SCP2, LOC124903233, ARHGAP22, SLC10A6, NIPSNAP3B, DOK2, EPHA5, SAMD7, A3GALT2, CPD, PEAK3, IRX1, SMIM10L2A, DIPK2B, GJA9, SLC36A2, KRT25, TIMM22, UBOX5, ZNF534, PRDM12, HTD2, TNNC2, CLEC14A,
SH3TC2, IL32, TRMT10B, MAPK15, EFCAB13, PCCA, THADA, A4GALT, TRPV3, GNG4, FGD2, OR8D4, CCNB3, MAN2C1, HTR1B, DLGAP1, LINC02798, AVP, MUC13, PCDHB9, ATP6V1D, GREP1, GH1, IL4R, SAA1,
S1PR5, ST6GALNAC2, DOC2A, FAM81B, PNPLA6, SLC9A2, TMPRSS7, SPI1, LHX6, DNMT3B, RSPH4A, GOLGA8J, PTH1R, HTR6, TMEM273, DNAAF6, FABP9, RNF123, ZNF726, POF1B, PMP2, SPDEF, ITGAM, RNASE1, OR10A6,
RGPD4, C2CD4B, RALY, TUFT1, KAZALD1, SP5, HSFX3, MAL2, GGACT, SLC4A1, TRPC7, WFDC6, MYOM2, ABCA5, H2AC15, RASGRF1, TOX2, ACTL8, DOLK, TMEM52B, CABP4, PGBDF, BLTP3A, NGB, CRYL1,
H2BK1, FAM153A, SLC13A3, LCN1, OAS3, IL17D, RIN1, LCN2, APOC4, ZIM3, SYTL5, CRYBA1, IL11RA, RSPO3, BEAN1, TEX13B, CNTNAP4, CUL3, MCM4, REELD1, ITIH2, NOD2, RNF152, SCGB1A1, SUDS3,
CBX8, ICAM4, TAS2R5, RAMP3, OR2D2, OR1L6, PRB2, NRGN, NXPH3, CRYGS, PIRT, RPUSD3, SLC22A16, TMEM215, FAIM2, KLRF1, PARG, POU2AF3, NANOS2, VN1R2, SLC13A1, SPATA9, CFAP90, ANKS4B, RIIAD1,
CACNA1I, ST18, IL5RA, GGCX, CD7, TLE1, C10orf90, PCDHGA2, MR1, MYEOV, ASB12, ENGASE, OPRK1, SIGLECL1, TSPAN19, MMP3, AIFM3, LRTM2, TBC1D3L, EBLN1, ROS1, SLC39A13

Silenced gene: OR2B6
